Organism: Homo sapiens
Source: Enrichr library LINCS L1000 Chem Pert
Set type: genes differentially expressed after treatment with a drug or compound
Resource: https://clue.io/

Up-regulated or higher (93):
AHCYL2 ANKRD26 APBB2 ARHGAP19 ARHGAP22 ASMTL ATP2B2 ATP6V0A1 ATP6V0E1 ATXN1 ATXN2L BCL6 BIN3 BMP3 CAD CCNB1 CCNC CCND2 CD164 CDC42BPA CDO1 CHML COCH COLQ CPSF7
CRY2 CYP51A1 DOCK9 DPT EID1 ESR1 GABBR2 GABRP HAB1 HSPA13 HSPG2 HTR3A HUS1 IFNW1 IGF2R IGFALS KCNJ3 KCNK7 KERA KHSRP LILRA6 LIMCH1 LIMK2 LOC100508797 LSM14A
MAP2K6 MAP3K7 MAP4K5 MAPRE3 MDN1 MPP3 MSX1 NARS1 NPAS2 NPHS1 NPM1 NPM3 NPRL3 NR4A2 NRF1 NRG1 NRSN2 NRTN OLFML2B PHC1 PLXNB2 PNOC PODNL1 PPP1R7 PPP1R9A
PPP2R2D PPP2R5D PRDM2 PRDM4 PSMA7 PTMA REEP4 RHOV RREB1 SCYL3 SOS2 TAF6 TCF12 TCP10L3 TEAD3 TG TMPRSS3 XK

Down-regulated or lower (106):
- ABCF1 (ATP binding cassette subfamily F member 1)
- ABHD2 (abhydrolase domain containing 2, acylglycerol lipase)
- ACKR5 (atypical chemokine receptor 5)
- ACTL7A (actin like 7A)
- ADH5 (alcohol dehydrogenase 5 (class III), chi polypeptide)
- AGK (acylglycerol kinase)
- AKAP10 (A-kinase anchoring protein 10)
- AMACR (alpha-methylacyl-CoA racemase)
- APBB2 (amyloid beta precursor protein binding family B member 2)
- APEH (acylaminoacyl-peptide hydrolase)
- ARHGAP25 (Rho GTPase activating protein 25)
- ARID5B (AT-rich interaction domain 5B)
- ARL3 (ARF like GTPase 3)
- ARMCX6 (armadillo repeat containing X-linked 6)
- ASCL1 (achaete-scute family bHLH transcription factor 1)
- ASIC3 (acid sensing ion channel subunit 3)
- ASPH (aspartate beta-hydroxylase)
- ATP6V1D (ATPase H+ transporting V1 subunit D)
- AUP1 (AUP1 lipid droplet regulating VLDL assembly factor)
- AURKA (aurora kinase A)
- BAD (BCL2 associated agonist of cell death)
- BCR (BCR activator of RhoGEF and GTPase)
- BHLHE40 (basic helix-loop-helix family member e40)
- BNC2 (basonuclin zinc finger protein 2)
- BTC (betacellulin)
- CALM1 (calmodulin 1)
- CALML5 (calmodulin like 5)
- CASKIN2 (CASK interacting protein 2)
- CASP3 (caspase 3)
- CASP6 (caspase 6)
- CCHCR1 (coiled-coil alpha-helical rod protein 1)
- CCL19 (C-C motif chemokine ligand 19)
- CCNL1 (cyclin L1)
- CD81 (CD81 molecule)
- CD84 (CD84 molecule)
- CD86 (CD86 molecule)
- CDC25B (cell division cycle 25B)
- CDK10 (cyclin dependent kinase 10)
- CEACAM8 (CEA cell adhesion molecule 8)
- CENPC (centromere protein C)
- CFLAR (CASP8 and FADD like apoptosis regulator)
- CHD3 (chromodomain helicase DNA binding protein 3)
- CHIC2 (cysteine rich hydrophobic domain 2)
- CHMP6 (charged multivesicular body protein 6)
- CIB2 (calcium and integrin binding family member 2)
- CLN3 (CLN3 lysosomal/endosomal transmembrane protein, battenin)
- CNOT4 (CCR4-NOT transcription complex subunit 4)
- CTNND1 (catenin delta 1)
- DAXX (death domain associated protein)
- DDR1 (discoidin domain receptor tyrosine kinase 1)
- DDX5 (DEAD-box helicase 5)
- DKK3 (dickkopf Wnt signaling pathway inhibitor 3)
- DLG1 (discs large MAGUK scaffold protein 1)
- DSP (desmoplakin)
- ECEL1 (endothelin converting enzyme like 1)
- EDNRB (endothelin receptor type B)
- EEF1D (eukaryotic translation elongation factor 1 delta)
- ELK4 (ETS transcription factor ELK4)
- EML3 (EMAP like 3)
- EMX1 (empty spiracles homeobox 1)
- EPHB1 (EPH receptor B1)
- ESRRA (estrogen related receptor alpha)
- ESS2 (ess-2 spliceosome associated protein)
- FBXO11 (F-box protein 11)
- FKBP4 (FKBP prolyl isomerase 4)
- FKBPL (FKBP prolyl isomerase like)
- FOXA2 (forkhead box A2)
- FTCD (formimidoyltransferase cyclodeaminase)
- GRB10 (growth factor receptor bound protein 10)
- GTF2E2 (general transcription factor IIE subunit 2)
- HECW1 (HECT, C2 and WW domain containing E3 ubiquitin protein ligase 1)
- HGF (hepatocyte growth factor)
- HOOK1 (hook microtubule tethering protein 1)
- HRH4 (histamine receptor H4)
- HROB (homologous recombination factor with OB-fold)
- ICAM1 (intercellular adhesion molecule 1)
- IQGAP1 (IQ motif containing GTPase activating protein 1)
- JADE2 (jade family PHD finger 2)
- JMJD6 (jumonji domain containing 6, arginine demethylase and lysine hydroxylase)
- KLHL21 (kelch like family member 21)
- MAP3K4 (mitogen-activated protein kinase kinase kinase 4)
- MELK (maternal embryonic leucine zipper kinase)
- METRN (meteorin, glial cell differentiation regulator)
- MRPS2 (mitochondrial ribosomal protein S2)
- MYL9 (myosin light chain 9)
- PAPPA2 (pappalysin 2)
- PHGDH (phosphoglycerate dehydrogenase)
- PIN1 (peptidylprolyl cis/trans isomerase, NIMA-interacting 1)
- PLEKHM1 (pleckstrin homology and RUN domain containing M1)
- PLOD3 (procollagen-lysine,2-oxoglutarate 5-dioxygenase 3)
- PTK2B (protein tyrosine kinase 2 beta)
- PTPRK (protein tyrosine phosphatase receptor type K)
- RBM6 (RNA binding motif protein 6)
- RHOV (ras homolog family member V)
- SKIC2 (SKI2 subunit of superkiller complex)
- SMC1A (structural maintenance of chromosomes 1A)
- SMIM8 (small integral membrane protein 8)
- SMNDC1 (survival motor neuron domain containing 1)
- STAT5B (signal transducer and activator of transcription 5B)
- TASOR2 (transcription activation suppressor family member 2)
- TBP (TATA-box binding protein)
- TIMELESS (timeless circadian regulator)
- TIMP2 (TIMP metallopeptidase inhibitor 2)
- UBE2J1 (ubiquitin conjugating enzyme E2 J1)
- USP14 (ubiquitin specific peptidase 14)
- ZW10 (zw10 kinetochore protein)

Set: CPC015 A549 24H-dactinomycin-10.0
